# GALR2 ALARIN

Organism: Homo sapiens
Source: Enrichr library LINCS L1000 Chem Pert Consensus Sigs
Set type: genes differentially expressed after treatment with a drug or compound
Resource: https://maayanlab.cloud/sigcom-lincs/#/Download

Up-regulated or higher (245):
A2M, ABCC4, ABHD6, ACAT2, ACTA2, ACTR2, ADAM10, ADD1, ADGRE5, AGR2, AHNAK, AHSP, AKR1B10, ALAS2, ANXA4, ASS1, ATP10B, B4GALT5, BAHCC1, BCL11A, BEX3, BLVRB, BPIFA1, BTN3A3, C7,
CAMK2N1, CANT1, CARMIL1, CASP1, CAT, CCDC90B, CCL20, CCL5, CCNG1, CD248, CD36, CD96, CDC20, CDC42EP3, CDH11, CEACAM5, CEACAM6, CEACAM7, CELA3A, CEMIP, CIB1, CITED2, CLCA1, CLEC2B, CLIP2,
CLNS1A, CP, CPB1, CPD, CPOX, CTSG, CXCL10, CXCL8, DEFB1, DKK1, DNAJC7, DOCK10, DPP3, EGFL6, EHD3, EIF3M, ELN, EPHB2, ETFB, FADS2, FAXDC2, FEZ1, FLT1, FNBP1, FOSL2,
FOXF2, FOXK2, FRZB, FSCN1, FYB1, G6PD, GALNT12, GALNT2, GATA6, GCNT3, GLCE, GNAQ, GPA33, GPX2, GRK5, HAL, HIGD2A, HIRA, HMBS, HMGN1, HOXC10, IDE, IFI30, IFT25, IGFBP5,
IL2RG, INA, ISYNA1, ITGA4, ITGB2, ITK, KCNK1, KCNK3, KCTD12, KDR, KRT19, LAMA4, LAMB1, LAMP3, LAP3, LAPTM4B, LBH, LCN2, LGALS3BP, LMNB1, LMO2, LPCAT1, LSM5, LTBP1, LXN,
MAGEA12, MAGEA3, MAGEA6, MAP2K6, MAPK1, MARCKS, MEIS1, MFAP4, MMP1, MN1, MUC16, MUC4, MXRA5, NCAPD2, NDRG1, NEFH, NEO1, NFE2, NKG7, NKX2-2, NME4, NMI, NMRK1, NOTCH3, NOX1,
NR0B1, NTS, OBSL1, OLFM1, PBX3, PCDH17, PCSK1, PDZK1IP1, PFN2, PIEZO1, PIGP, PIP4K2A, PKM, PLAC8, PLAT, PLEK2, PLIN2, PLIN3, PLPP2, PLS1, POF1B, PRAME, PRKCA, PRKX, PRPF4,
PRR13, PTDSS1, PTGIS, PTK2, PUDP, RAB5B, RAD23B, RASGRP3, RBM34, RCOR1, RFXANK, RGS10, RHOBTB3, RIPOR2, RNF125, ROBO1, RREB1, RRP12, RRS1, SCD5, SCG2, SEMA3C, SERPINB2, SERPINB6, SERPINE2,
SESN1, SFTPA2, SFTPC, SH2B3, SLC12A7, SLC2A1, SLC35A2, SLC4A1, SLC75A1, SMC1A, SNAI2, SNAP25, SPG11, SPON2, SPR, STK10, STK17A, STS, TBX2, TCF21, TCN1, TCTA, TGFB1, TGM2, TIMM17B,
TIMP1, TIPARP, TMEM50B, TMOD1, TNFAIP3, TRPA1, TSPAN12, TSPAN8, TTC3, UBA1, UBAC1, UBE3B, UBR7, UXT, VDR, WDR45, WLS, WT1, XK, ZFPM2

Down-regulated or lower (249):
CD59, ALDH2, SERHL2, TSPAN4, ENTPD3, SCG5, YKT6, TCL1A, DUSP6, CSF2RB, FMO5, WASHC4, SCGB2A2, ARL6IP1, PLP1, SCUBE2, HAS2, MFHAS1, NAV2, MYO5C, BIN1, IL13RA1, TNC, NANOG, EFNA1,
DUSP3, YWHAE, VAMP8, AZGP1, ELF5, TGFBI, CACNA1D, CPQ, PDLIM4, NUDT9, SORBS2, IL7R, DPT, PLEKHB1, NAP1L3, PSIP1, RCAN1, HEY2, EIF1AY, FADS3, SPOCK1, DSC2, SERPINA3, DYNC1LI2, CXCL2,
LMO4, RBPMS, SLC38A1, EGR1, CRYAB, KIAA0753, PCDH9, SLC25A13, CCN1, VCAM1, FERMT2, PROM1, SFRP4, AKAP1, PLAAT3, IFRD2, MAOB, BCAP31, CRK, SULT1C2, FAM234B, PUF60, THBS4, UGT2B28, ENPP4,
GSN, NAE1, COMP, SRSF5, CPM, DDAH2, GSAP, PLS3, MPDZ, DCLK1, PIN1, CCNG2, CST3, EGR3, DAPK1, FGF13, COCH, ALOX15B, ACKR1, LEPROT, ANKRD28, WWC2, SEMA6A, CTSH, NR1D2,
IQGAP2, S100A10, ZBTB18, ITGB1BP1, ALDH6A1, CD52, AREG, SLC39A14, MNAT1, KRT15, DDX3Y, FOXC1, CYFIP2, SCN3A, PDE4DIP, DNTT, PMP22, AK4, ANXA3, EPS8L2, COL11A1, MTF2, SOX9, EFEMP1, MCAM,
CDS1, PLAU, STAG2, ARHGAP29, LTF, ADIRF, CDO1, GABRP, NEBL, MYBPC1, CCNC, ABLIM1, FOS, TNS3, KDM5D, MAL, KRT23, OSBPL1A, MYO6, SERPINI1, CTSO, PXDC1, SELENOP, TNNT1, EFNB2,
DIXDC1, NSMF, NTRK2, HEATR1, HACD3, CFD, ID4, MTHFD2L, TM4SF1, AHCYL1, CLU, DPYSL2, IMPA1, PSMB8, KRT5, NRCAM, ACD, MMP10, SORBS1, PRDX1, VLDLR, ISG20, RFC5, HLF, SNRPB,
TMSB15A, SDC2, SCGB1D2, HSPA1A, CXCL14, PDGFC, RBP4, ATF4, ETNK1, CD9, KIF3A, ARHGEF10, C2CD5, GNA15, PLEKHA5, MTMR11, SERPING1, LDOC1, NPR3, HEBP1, DIO2, AGPAT5, LEPR, RASGRP1, FOXG1,
XPO7, GPX1, FBXO21, KRT14, AMOTL2, LHFPL2, CHRDL1, POLR2L, AOX1, RAP2A, CD58, SLC16A1, KRAS, KRT7, CXCL3, FNBP1L, GJA1, YTHDF1, EMP1, SLC27A2, FABP7, SYNM, PTBP1, CAP2, OLFML2B,
AHI1, TRPS1, ERG, RAPGEF2, AKR1A1, CGRRF1, MZB1, EFHD1, UPP1, CHI3L2, IARS2, RPS4Y1, TUBB2A, CX3CL1, SFN, ESR1, CCN2, SELE, FKBP1B, SEC14L2, GPM6B, FSTL1, CD320, TPD52
